# BRD-K12184916_NVP-BEZ235_HCC515_24_h_1.11_um

Organism: Homo sapiens
Source: Harmonizome dataset LINCS L1000 CMAP Signatures of Differentially Expressed Genes for Small Molecules
Set type: small molecule perturbation
Association: gene-small molecule associations by differential expression of gene following small molecule perturbation
Measurement: gene expression by L1000 assay

Increased expression (137):
- 1060P11.3
- ABCC5 (ATP binding cassette subfamily C member 5)
- AHNAK (AHNAK nucleoprotein)
- AHNAK2 (AHNAK nucleoprotein 2)
- AKAP13 (A-kinase anchoring protein 13)
- AKR1C1 (aldo-keto reductase family 1 member C1)
- AKR1C2 (aldo-keto reductase family 1 member C2)
- AKR1C3 (aldo-keto reductase family 1 member C3)
- AMDHD2 (amidohydrolase domain containing 2)
- ARMCX1 (armadillo repeat containing X-linked 1)
- ATF4 (activating transcription factor 4)
- ATP5MC2 (ATP synthase membrane subunit c locus 2)
- ATP6AP1 (ATPase H+ transporting accessory protein 1)
- BAG1 (BAG cochaperone 1)
- BEX4 (brain expressed X-linked 4)
- CAMLG (calcium modulating ligand)
- CAST (calpastatin)
- CCNG2 (cyclin G2)
- CD52 (CD52 molecule)
- CRIP1 (cysteine rich protein 1)
- CRISP3 (cysteine rich secretory protein 3)
- CSNK2A2 (casein kinase 2 alpha 2)
- CST1 (cystatin SN)
- CTSA (cathepsin A)
- CYP1B1 (cytochrome P450 family 1 subfamily B member 1)
- DCLK1 (doublecortin like kinase 1)
- DDIT3 (DNA damage inducible transcript 3)
- DNAJB2 (DnaJ heat shock protein family (Hsp40) member B2)
- DNAJC12 (DnaJ heat shock protein family (Hsp40) member C12)
- DPP4 (dipeptidyl peptidase 4)
- EIF4B (eukaryotic translation initiation factor 4B)
- ENPP4 (ectonucleotide pyrophosphatase/phosphodiesterase 4)
- EVI2A (ecotropic viral integration site 2A)
- FAXDC2 (fatty acid hydroxylase domain containing 2)
- FOXO3 (forkhead box O3)
- FTH1 (ferritin heavy chain 1)
- FXR1 (FMR1 autosomal homolog 1)
- GAA (alpha glucosidase)
- GADD45A (growth arrest and DNA damage inducible alpha)
- GLUL (glutamate-ammonia ligase)
- GNPDA1 (glucosamine-6-phosphate deaminase 1)
- GNS (glucosamine (N-acetyl)-6-sulfatase)
- GOLGA8H (golgin A8 family member H)
- GPR137B (G protein-coupled receptor 137B)
- GPX4 (glutathione peroxidase 4)
- GRN (granulin precursor)
- H2AC25 (H2A clustered histone 25)
- H2AC6 (H2A clustered histone 6)
- HBP1 (HMG-box transcription factor 1)
- HDAC5 (histone deacetylase 5)
- HEXA (hexosaminidase subunit alpha)
- HLA-DPA1 (major histocompatibility complex, class II, DP alpha 1)
- HLA-DRA (major histocompatibility complex, class II, DR alpha)
- HLA-E (major histocompatibility complex, class I, E)
- HMOX1 (heme oxygenase 1)
- HOPX (HOP homeobox)
- HSD17B11 (hydroxysteroid 17-beta dehydrogenase 11)
- HTATIP2 (HIV-1 Tat interactive protein 2)
- IDS (iduronate 2-sulfatase)
- IER5 (immediate early response 5)
- IGBP1 (immunoglobulin binding protein 1)
- IMPDH2 (inosine monophosphate dehydrogenase 2)
- IRS2 (insulin receptor substrate 2)
- ISG20 (interferon stimulated exonuclease gene 20)
- ITGBL1 (integrin subunit beta like 1)
- KIZ (kizuna centrosomal protein)
- KLF6 (KLF transcription factor 6)
- KLHL24 (kelch like family member 24)
- KYNU (kynureninase)
- LAMP2 (lysosome associated membrane protein 2)
- LETMD1 (LETM1 domain containing 1)
- LGALS1 (galectin 1)
- LGALS3 (galectin 3)
- LOC399491
- MAFF (MAF bZIP transcription factor F)
- MAOA (monoamine oxidase A)
- MAP2K5 (mitogen-activated protein kinase kinase 5)
- MGLL (monoglyceride lipase)
- MME (membrane metalloendopeptidase)
- MTSS1 (MTSS I-BAR domain containing 1)
- MXI1 (MAX interactor 1, dimerization protein)
- NAV2 (neuron navigator 2)
- NEAT1 (nuclear paraspeckle assembly transcript 1)
- NEU1 (neuraminidase 1)
- NPC1 (NPC intracellular cholesterol transporter 1)
- NPC2 (NPC intracellular cholesterol transporter 2)
- NR3C1 (nuclear receptor subfamily 3 group C member 1)
- NUPR1 (nuclear protein 1, transcriptional regulator)
- P2RX4 (purinergic receptor P2X 4)
- PAN2 (poly(A) specific ribonuclease subunit PAN2)
- PARP6 (poly(ADP-ribose) polymerase family member 6)
- PDGFC (platelet derived growth factor C)
- PDK4 (pyruvate dehydrogenase kinase 4)
- PIK3IP1 (phosphoinositide-3-kinase interacting protein 1)
- PKD1P1 (polycystin 1, transient receptor potential channel interacting pseudogene 1)
- PRSS8 (serine protease 8)
- PRUNE2 (prune homolog 2 with BCH domain)
- PSAP (prosaposin)
- QPCT (glutaminyl-peptide cyclotransferase)
- RABAC1 (Rab acceptor 1)
- RAP1GAP (RAP1 GTPase activating protein)
- RBKS (ribokinase)
- RELB (RELB proto-oncogene, NF-kB subunit)
- RETREG2 (reticulophagy regulator family member 2)
- RGS10 (regulator of G protein signaling 10)
- RIOK3 (RIO kinase 3)
- RRAGC (Ras related GTP binding C)
- RSRP1 (arginine and serine rich protein 1)
- SAT1 (spermidine/spermine N1-acetyltransferase 1)
- SCNN1A (sodium channel epithelial 1 subunit alpha)
- SECISBP2L (SECIS binding protein 2 like)
- SELENOP (selenoprotein P)
- SERPINA1 (serpin family A member 1)
- SERPINF1 (serpin family F member 1)
- SERPINI1 (serpin family I member 1)
- SFRP4 (secreted frizzled related protein 4)
- SH3BGRL (SH3 domain binding glutamate rich protein like)
- SLC16A6 (solute carrier family 16 member 6)
- SLC35D2 (solute carrier family 35 member D2)
- SLC7A11 (solute carrier family 7 member 11)
- SNCA (synuclein alpha)
- SNHG32 (small nucleolar RNA host gene 32)
- STX1A (syntaxin 1A)
- SULT1C2 (sulfotransferase family 1C member 2)
- SWAP70 (switching B cell complex subunit SWAP70)
- TCTA (T cell leukemia translocation altered)
- TFPI (tissue factor pathway inhibitor)
- TP53I3 (tumor protein p53 inducible protein 3)
- TPP1 (tripeptidyl peptidase 1)
- TRAM1 (translocation associated membrane protein 1)
- TSC22D3 (TSC22 domain family member 3)
- UBXN1 (UBX domain protein 1)
- UCHL1 (ubiquitin C-terminal hydrolase L1)
- WWOX (WW domain containing oxidoreductase)
- YBX3 (Y-box binding protein 3)
- ZDHHC7 (zDHHC palmitoyltransferase 7)
- ZNF277 (zinc finger protein 277)

Decreased expression (100):
RFC3, EIF5A, PSPH, FABP1, LIG1, MMP12, TFDP1, C1QBP, CXCL1, FEN1, RDH11, TIMELESS, RCAN1, SRM, G0S2, CTPS1, CCL2, CDC6, MCM6, VRK1, IDH3A, GINS1, HPRT1, STK10, COL1A2,
LAPTM4B, GINS2, CDC25A, RGS2, TRIP13, NOLC1, FABP5, TRAC, POLE2, IGFBP3, NAA15, PCK1, PCNA, RRM2, MYCBP, FOSL1, MAK16, PRMT1, MCM10, UNG, ALG8, SPTSSA, MCM5, PDGFRA, POLD3,
RFX5, MAGEA3, ATP1B1, TFRC, MYBL2, FGFR4, BOP1, MCAM, TYMS, TIAM1, ZWINT, HELLS, DTL, SKP2, DDX21, FBXO21, HNRNPAB, PAICS, GBP1, ENAH, CCNE2, CDC7, CNN3, MAGEA6, DDX3Y,
DDIT4, ALDH1A3, NES, ATAD2, TUBG1, NLRP2, PLA2G2A, RFC5, PLOD2, IL32, SLC16A1, TMPO, ADAMTS1, TBC1D4, LUM, ARL4C, DHFR, EFNB2, LMNB1, CCNA2, ICMT, MCM3, ITM2A, NCAPD3, MCM4
